Organism: Homo sapiens
Source: Enrichr library LINCS L1000 Chem Pert
Set type: genes differentially expressed after treatment with a drug or compound
Resource: https://clue.io/

Up-regulated or higher (7):
NR0B2, NR0B1, IL22RA1, LPGAT1, NPY, DBH, NEU2

Down-regulated or lower (3):
CCL18 JADE2 NIPSNAP1

Gene list: CPC001 VCAP 6H-ly-278,584-10.0
